GSN
Homo sapiens, Harmonizome dataset CM4AI KOLF21J CRISPRi Gene Perturbation Atlas

gelsolin. The protein encoded by this gene binds to the "plus" ends of actin monomers and filaments to prevent monomer exchange. The encoded calcium-regulated protein functions in both assembly and disassembly of actin filaments. Defects in this gene are a cause of familial amyloidosis Finnish type (FAF). Multiple transcript variants encoding several different isoforms have been found for this gene. [provided by RefSeq, Jul 2008] (NCBI Entrez Gene Database, 2934)

Set type: gene perturbation
Association: gene-gene perturbation associations by differential expression of gene A following perturbation of gene B
Measurement: gene expression by RNA-seq

Increased expression (231):
SIX3, PAX5, LRG1, TUBB8, MUSK, WNK2, TNFSF13, PTGFR, PCDH8, C1orf141, TMEM71, CSTL1, LRRC53, CYP4A11, ENPP7, NAPSA, TXLNB, MAP3K7CL, FAM167A, CELF3, CD1C, AKR1C2, SSTR1, OR10A3, UBA7,
KCNE1, NFE2, PRG2, LKAAEAR1, ICAM5, POPDC2, IL33, ANGPTL6, SPDYE2B, ZPLD1, XCR1, G6PC2, MFAP5, DHRS9, SHE, RASSF6, PTGS1, MRC1, KLLN, LDHC, LVRN, SLC22A9, SGCG, BTBD16, SDSL,
LRTM3, HAO2, PCDHGA9, OTOF, GBP4, CLDN14, SPRR2D, FOXN4, SLC2A9, WDR64, PROZ, SEPTIN14, SQOR, CCN3, SPEM3, LOC124904542, SPAAR, H3C14, LY6L, GLYATL1B, CPHXL, DNAAF6, CBY2, JAML, TTR,
F5, TBX3, APOBEC4, TLR8, IL4, SIM2, LRIT1, CYP3A4, TNFRSF17, CLDN2, GGT5, RASAL3, CCR3, RGS21, ARL14EPL, MLANA, DYNAP, ASZ1, LGSN, GDF9, FGFBP1, OOSP1, PGA5, C7orf57, IZUMO4,
ENDOU, TIGD3, BPIFB4, GOLGA6B, SULT2A1, CYP4F22, MAMLD1, CCDC27, TBXA2R, PCDHGA4, QNG1, CXCR2, TMEM132D, AKR1B15, TRADD, DNAJB13, CYP8B1, EXTL1, CSTA, UBQLNL, ADGRA1, SHISA8, CLEC18C, LIME1, MOBP,
LGALS14, LGALS12, IGIP, ADAP1, ABLIM3, DDI1, PPP1R27, NPY2R, FLRT3, CA5A, COL6A5, HLA-DQB2, SIRPG, CWH43, SAMD9, HK3, PRR35, FGR, NT5C1B, GCNT3, PRRX1, CLCNKA, SNTN, ZNF534, PRSS53,
OR14A16, GLT6D1, RNF222, RUFY4, MC5R, GLTPD2, CROCC2, ABCA10, AQP1, PAG1, RPA4, BPIFC, PCDHGB5, SMIM22, NELL1, VAX2, CLCNKB, TMPRSS15, HTR1F, ATG16L2, RARG, SPOCK2, DSCAML1, ADCY6, PPEF1,
OXSM, ACAP2, AXL, MED4, MARK4, CA10, RMC1, PRPF39, ADGRE3, MFSD6, CTF1, CHAD, ZYG11B, MCRIP2, GRIN3B, CRYBA1, PMP22, GLRA3, GFPT1, SLC26A7, CD300A, GALR3, RNF112, ADAM12, PCP4,
CARD14, SAMD8, ADAMTS20, LAMB2, NFE2L3, PRKG1, PLSCR1, SLC25A16, CAMKMT, TRAF2, FAM227A, ERBB4, RSPH3, ARRB2, ALDH3A2, TSNAX, BOK, ARFGEF3, PTPMT1, PNPO, NDST1, VSIG10, PROSER2, VPS18, ATG4B,
NAV1, CD37, INF2, WDR43, ARRB1, POLR3K

Decreased expression (92):
- PTPN18 (protein tyrosine phosphatase non-receptor type 18)
- RGPD5 (RANBP2 like and GRIP domain containing 5)
- RPRM (reprimo, TP53 dependent G2 arrest mediator homolog)
- RTL9 (retrotransposon Gag like 9)
- SLC28A1 (solute carrier family 28 member 1)
- DRC5 (dynein regulatory complex subunit 5)
- IL32 (interleukin 32)
- SCIN (scinderin)
- ATP1A4 (ATPase Na+/K+ transporting subunit alpha 4)
- S100A2 (S100 calcium binding protein A2)
- PLK5 (polo like kinase 5 (inactive))
- GADL1 (GAD like acidic amino acid decarboxylase 1)
- LIPT2-AS1 (LIPT2 antisense RNA 1)
- APLN (apelin)
- OR2A42 (olfactory receptor family 2 subfamily A member 42)
- CD5 (CD5 molecule)
- NR1I2 (nuclear receptor subfamily 1 group I member 2)
- NSG2 (neuronal vesicle trafficking associated 2)
- GPR22 (G protein-coupled receptor 22)
- SLC52A1 (solute carrier family 52 member 1)
- CALR3 (calreticulin 3)
- ORM2 (orosomucoid 2)
- C2CD4D (C2 calcium dependent domain containing 4D)
- FAIM2 (Fas apoptotic inhibitory molecule 2)
- SMIM17 (small integral membrane protein 17)
- ANKRD65 (ankyrin repeat domain 65)
- COL9A2 (collagen type IX alpha 2 chain)
- ACBD6 (acyl-CoA binding domain containing 6)
- ADAP2 (ArfGAP with dual PH domains 2)
- LHX1 (LIM homeobox 1)
- C1orf87 (chromosome 1 open reading frame 87)
- CAV1 (caveolin 1)
- RBMS1 (RNA binding motif single stranded interacting protein 1)
- PLRG1 (pleiotropic regulator 1)
- DRC11 (dynein regulatory complex subunit 11)
- MED21 (mediator complex subunit 21)
- SHANK1 (SH3 and multiple ankyrin repeat domains 1)
- TGFBI (transforming growth factor beta induced)
- MBTPS2 (membrane bound transcription factor peptidase, site 2)
- HDGFL2 (HDGF like 2)
- FAM217B (family with sequence similarity 217 member B)
- DCUN1D1 (defective in cullin neddylation 1 domain containing 1)
- SEPTIN1 (septin 1)
- RP1L1 (RP1 like 1)
- SETD6 (SET domain containing 6, protein lysine methyltransferase)
- CDAN1 (codanin 1)
- SMARCC1 (SWI/SNF related BAF chromatin remodeling complex subunit C1)
- EWSR1 (EWS RNA binding protein 1)
- RGL1 (ral guanine nucleotide dissociation stimulator like 1)
- TADA3 (transcriptional adaptor 3)
- SLC39A14 (solute carrier family 39 member 14)
- RBM15B (RNA binding motif protein 15B)
- NUP155 (nucleoporin 155)
- FCSK (fucose kinase)
- CEACAM19 (CEA cell adhesion molecule 19)
- SLC25A17 (solute carrier family 25 member 17)
- ARFIP2 (ARF interacting protein 2)
- PILRB (paired immunoglobin like type 2 receptor beta)
- PAXIP1 (PAX interacting protein 1)
- RNF150 (ring finger protein 150)
- SCYL3 (SCY1 like pseudokinase 3)
- GAK (cyclin G associated kinase)
- BTBD2 (BTB domain containing 2)
- UQCRHL (ubiquinol-cytochrome c reductase hinge protein like)
- C19orf84 (chromosome 19 open reading frame 84)
- GLOD4 (glyoxalase domain containing 4)
- OTULIN (OTU deubiquitinase with linear linkage specificity)
- RBM28 (RNA binding motif protein 28)
- TNFRSF1B (TNF receptor superfamily member 1B)
- MSRB2 (methionine sulfoxide reductase B2)
- CDC50B (cell division cycle 50 P4-ATPase accessory subunit B)
- HS1BP3 (HCLS1 binding protein 3)
- FUT1 (fucosyltransferase 1 (H blood group))
- CALY (calcyon neuron specific vesicular protein)
- DEF6 (DEF6 guanine nucleotide exchange factor)
- ZNG1F (Zn regulated GTPase metalloprotein activator 1F)
- HGSNAT (heparan-alpha-glucosaminide N-acetyltransferase)
- CRK (CRK proto-oncogene, adaptor protein)
- PTPN21 (protein tyrosine phosphatase non-receptor type 21)
- GPR155 (G protein-coupled receptor 155)
- PLAAT1 (phospholipase A and acyltransferase 1)
- PALM3 (paralemmin 3)
- TMEM65 (transmembrane protein 65)
- RAVER1 (ribonucleoprotein, PTB binding 1)
- LRP1B (LDL receptor related protein 1B)
- IFIT5 (interferon induced protein with tetratricopeptide repeats 5)
- TSFM (Ts translation elongation factor, mitochondrial)
- ARHGAP33 (Rho GTPase activating protein 33)
- YWHAZ (tyrosine 3-monooxygenase/tryptophan 5-monooxygenase activation protein zeta)
- C2CD2L (C2CD2 like)
- CACNG2 (calcium voltage-gated channel auxiliary subunit gamma 2)
- ZNF25 (zinc finger protein 25)
